# WDR36

Organism: Homo sapiens
Source: Harmonizome dataset LINCS L1000 CMAP CRISPR Knockout Consensus Signatures
Set type: gene perturbation
Association: gene-gene associations by differential expression of gene A following perturbation of gene B
Measurement: gene expression by L1000 assay

WD repeat domain 36. This gene encodes a member of the WD repeat protein family. WD repeats are minimally conserved regions of approximately 40 amino acids typically bracketed by gly-his and trp-asp (GH-WD), which may facilitate formation of heterotrimeric or multiprotein complexes. Members of this family are involved in a variety of cellular processes, including cell cycle progression, signal transduction, apoptosis, and gene regulation. Mutations in this gene have been associated with adult-onset primary open-angle glaucoma (POAG). [provided by RefSeq, Jul 2008] (NCBI Entrez Gene Database, 134430)

Increased expression (250):
TM9SF3, ID1, TMEM158, RAD23B, JCHAIN, PLA2G2A, NUCKS1, MSMB, RTN1, USP7, SERPINF1, AGR2, ACSL5, DEGS1, PRKCA, SCG5, OLFM4, LEF1, C1R, TXNIP, DES, SPOCK1, SORD, FABP7, KLK2,
A2M, SORBS1, CHI3L2, SRPX, ENO2, CCDC47, CHPT1, ARHGAP6, PLN, PCP4, SLC26A2, NELL2, SPON2, KLK3, CDC20, POLG2, GSAP, LGR5, SCN3A, CHI3L1, FGF13, TMEM254, NKX3-1, RARRES1, CPVL,
PRUNE2, GANAB, IRS2, NEFH, ZBTB18, ADAMDEC1, CHST2, PDLIM3, PDE4D, SLC5A6, RAB13, C1orf54, SIDT2, ACP3, MAN1C1, SNX10, GPRC5B, APOD, CHP1, ZEB1, RXRA, NMU, ERLIN2, MGP, DEFA5,
CD302, AKR7A2, RGS10, NIBAN1, CHN2, CTNNA2, HIRA, NDRG3, TBC1D12, DUT, COL6A2, PDIA3, KCND3, HMGB2, GIMAP6, MAOB, PLPP1, CLCA1, AMD1, GFAP, PAGE4, PCCA, CST3, ECI2, MCTP1,
TAF15, DLK1, IGF1, MAP3K5, RNASE6, NUSAP1, PPP3CB, CLGN, MYBPC1, KRAS, GPM6A, HEXB, G3BP2, APPL1, DDOST, NLGN4X, CNTN1, NAV3, TARP, MT1M, GNAS, DEFA6, PAK1, SUCLG2, HELLS,
NID1, GRIA2, PCMTD2, C1S, NOC3L, ATP1A2, THYN1, UAP1, NVL, MRPS28, NIPSNAP2, MARCHF3, THAP12, EPCAM, CXCL9, MAP2K6, FNTA, ACSL3, TENT5C, MTMR11, CROCCP2, MRTFB, NAP1L3, PBX1, PTP4A2,
AGA, MAOA, RMND5A, LUM, KANK2, IFT74, SOX11, TFF1, RUBCNL, PHYH, PLD3, FCGBP, SHTN1, ZIC1, GZMA, BCL2, PTPRZ1, ATP2B4, TMC5, SELENOW, ARHGAP15, CSRP3, CD2, GZMK, PGC,
COL1A2, NUDT4, FCER1A, SYNM, RCAN2, SCUBE2, ALDH1A1, SELL, SPCS3, ZBTB38, ANXA6, GNPTAB, SEC14L2, PPP1CC, TSNAX, COPS7A, OSR2, ALDH1A2, ACTG2, CDC42, COQ8A, ENTPD1, APLP2, CNTNAP2, TMEM38B,
EGR2, WASHC3, KRCC1, CKAP4, ABHD2, PRR7, SSX1, CTSK, ADAM22, REG3A, SAMD4A, TIPRL, GEM, EPHB2, CRBN, AP2B1, PSAP, ARHGEF9, STEAP1, H2AX, NRN1, FYB1, CHRDL1, GPR183, SRI,
EIF1AX, GPM6B, PLCB1, CADPS2, GCLC, BMI1, S100P, APLNR, HSD11B1, MLF1, GREB1, HGSNAT, HPS4, ARID4A, NAA15, KLRB1, RNF41, KLHL41, P2RY14, AGPAT5, KIF20A, IGFBP1, ANGEL2, IL27RA, MED13L

Decreased expression (250):
S100A9, DNMT3A, CEACAM6, IL1RN, S100A2, SLPI, SCGB1D2, KRT17, SPRR3, SNX11, AQP3, CRABP2, S100A8, SPRR1A, CRISP3, FOLR1, NFATC3, KRT14, SPRR1B, KRT16, SCGB2A2, CEACAM1, TRIM29, SPRR2B, SGK1,
KRT6A, PFKFB3, KLF6, DSP, TUBA4A, KRT13, ACTN4, CSTA, HSPA6, CXCL8, TFRC, CXCL14, JMJD6, JUP, S100A12, CEACAM5, BBOX1, CYB5A, KRT23, PAPSS2, ELANE, CLTB, S100A7, GAS1, RHCG,
KRT6B, PXDN, TPM4, CNOT4, PELI1, KRT5, TM4SF1, RAB11FIP1, PLXNB2, CRCT1, ALDOA, SERPINB1, MAL, ASS1, ACKR3, PERP, FGFBP1, BTG3, CRYAB, PPL, HSPH1, AUTS2, PDZK1IP1, LYPD3, DSG3,
HBB, SCGB2A1, MGLL, EZR, KRT7, CASP2, GSTA1, BICC1, PEG10, LRRFIP1, RBMS1, GLS, TNFSF10, STX3, CALML3, H2BC5, MYO1B, COXFA4L2, MVP, DUSP11, LY6E, FSCN1, SERPINB5, TACSTD2, ZBED2,
MEIS1, CBX1, ZYX, CD55, H2AC6, DNAJB1, TNFAIP6, CRNN, CST6, DTX4, UPP1, KLK10, RRAGD, MFAP5, PEX2, CYFIP2, SFN, MBD2, PRKD2, GCH1, IVL, VPS37B, GLA, CYP17A1, CLDN10,
IFI44L, KRT19, STX1A, ADGRE5, TCP1, CITED2, CDKN1A, COL10A1, KLK7, PGAM1, RUNX3, DDX21, CYP11A1, SMAD3, IFIT3, MALL, CDKN1C, LY6D, LIMCH1, VTN, SLC34A2, SERPINB2, FXYD2, CRK, PNN,
EPS8L2, DHRS9, TCL1A, SGCE, TMEM45A, IL1B, MAFG, MRPL18, POLR2D, DHCR24, HMGN3, HMOX1, SIX2, ATP6V0D1, KLK5, HSPA1A, VTCN1, EMX2, EPS8L1, CD22, C21orf91, HBP1, KCNJ15, ALPL, S100A14,
GSTP1, MCM2, QPRT, ST3GAL1, ADM, SLCO3A1, L1CAM, LHFPL2, TGM1, SKAP2, NDRG1, CAMP, TWIST1, MN1, EGFL6, TIMM22, TNIP1, CHGB, PCBP1, GABRE, NPR3, SPINK5, ANXA3, SCEL, ACVR1B,
CRIP2, ISYNA1, DEFB1, LAMP3, RAP1GAP2, SLC31A2, UPK1B, COMP, CD79B, STC2, PDGFD, WWC1, AKR1B1, MINK1, FARP1, FOXD1, MX1, HOPX, IGLL1, ASPH, PI3, FST, GAS6, CARMIL1, PPP1R16B,
MAP7, CTSV, GCNT3, LAMP5, PLSCR1, BID, ZNF185, LYPD1, BCAT2, ATP6V0B, RFTN1, RAB9A, H1-2, KLF7, CCNG2, ARHGEF12, TMPRSS11D, TXN, SEC14L1, CRIM1, PTPN13, GUSBP3, NSG1, CD40, EPHA2

Link: https://ncbi.nlm.nih.gov/gene/134430
